CPC008 PC3 6H-BRD-K10846167-10.0
Homo sapiens, Enrichr library LINCS L1000 Chem Pert

Set type: genes differentially expressed after treatment with a drug or compound
Resource: https://clue.io/

Up-regulated or higher (43):
- CARMIL1 (capping protein regulator and myosin 1 linker 1)
- AGER (advanced glycosylation end-product specific receptor)
- ITPR1 (inositol 1,4,5-trisphosphate receptor type 1)
- TAF1A (TATA-box binding protein associated factor, RNA polymerase I subunit A)
- CACNA1I (calcium voltage-gated channel subunit alpha1 I)
- HSPB6 (heat shock protein family B (small) member 6)
- MELK (maternal embryonic leucine zipper kinase)
- SYT11 (synaptotagmin 11)
- RAD50 (RAD50 double strand break repair protein)
- GSTK1 (glutathione S-transferase kappa 1)
- HMBS (hydroxymethylbilane synthase)
- GTF2E2 (general transcription factor IIE subunit 2)
- IL6ST (interleukin 6 cytokine family signal transducer)
- PHKB (phosphorylase kinase regulatory subunit beta)
- HSPG2 (heparan sulfate proteoglycan 2)
- ADA (adenosine deaminase)
- ATP6V0A1 (ATPase H+ transporting V0 subunit a1)
- CNOT8 (CCR4-NOT transcription complex subunit 8)
- ARID5B (AT-rich interaction domain 5B)
- ASB4 (ankyrin repeat and SOCS box containing 4)
- GTF2E1 (general transcription factor IIE subunit 1)
- RIPOR1 (RHO family interacting cell polarization regulator 1)
- SHTN1 (shootin 1)
- NPHS1 (NPHS1 adhesion molecule, nephrin)
- PHC1 (polyhomeotic homolog 1)
- HLF (HLF transcription factor, PAR bZIP family member)
- ACAD8 (acyl-CoA dehydrogenase family member 8)
- AKAP13 (A-kinase anchoring protein 13)
- RALGDS (ral guanine nucleotide dissociation stimulator)
- ATOSB (atos homolog B)
- IGF2R (insulin like growth factor 2 receptor)
- IGFALS (insulin like growth factor binding protein acid labile subunit)
- DOCK6 (dedicator of cytokinesis 6)
- RETSAT (retinol saturase)
- CLCNKB (chloride voltage-gated channel Kb)
- PNP (purine nucleoside phosphorylase)
- EID1 (EP300 interacting inhibitor of differentiation 1)
- OPRM1 (opioid receptor mu 1)
- CD44 (CD44 molecule (IN blood group))
- CLOCK (clock circadian regulator)
- AKAP9 (A-kinase anchoring protein 9)
- CADM4 (cell adhesion molecule 4)
- HIC2 (HIC ZBTB transcriptional repressor 2)

Down-regulated or lower (38):
- ACTN2 (actinin alpha 2)
- AGPAT4 (1-acylglycerol-3-phosphate O-acyltransferase 4)
- AIP (AHR interacting HSP90 co-chaperone)
- AMACR (alpha-methylacyl-CoA racemase)
- ARHGAP25 (Rho GTPase activating protein 25)
- ARHGAP35 (Rho GTPase activating protein 35)
- ARMCX6 (armadillo repeat containing X-linked 6)
- ASAH1 (N-acylsphingosine amidohydrolase 1)
- ATXN7L1 (ataxin 7 like 1)
- BCR (BCR activator of RhoGEF and GTPase)
- BHLHE40 (basic helix-loop-helix family member e40)
- BTBD7 (BTB domain containing 7)
- CAPRIN1 (cell cycle associated protein 1)
- CASP3 (caspase 3)
- CHIC2 (cysteine rich hydrophobic domain 2)
- CHMP6 (charged multivesicular body protein 6)
- CYLD (CYLD lysine 63 deubiquitinase)
- DAXX (death domain associated protein)
- DNAJA3 (DnaJ heat shock protein family (Hsp40) member A3)
- DYRK1B (dual specificity tyrosine phosphorylation regulated kinase 1B)
- EED (embryonic ectoderm development)
- EEF1D (eukaryotic translation elongation factor 1 delta)
- FDFT1 (farnesyl-diphosphate farnesyltransferase 1)
- HDGFL3 (HDGF like 3)
- HFE (homeostatic iron regulator)
- JMJD6 (jumonji domain containing 6, arginine demethylase and lysine hydroxylase)
- KAT6A (lysine acetyltransferase 6A)
- KLHL21 (kelch like family member 21)
- NNT (nicotinamide nucleotide transhydrogenase)
- PCM1 (pericentriolar material 1)
- POU5F1P4 (POU class 5 homeobox 1 pseudogene 4)
- PSMA7 (proteasome 20S subunit alpha 7)
- PSPH (phosphoserine phosphatase)
- RHOV (ras homolog family member V)
- SFN (stratifin)
- SH3BP5 (SH3 domain binding protein 5)
- STAT5B (signal transducer and activator of transcription 5B)
- ZNF586 (zinc finger protein 586)
